# SRF MUT MOUSE GSE1948 CREEDSID GENE 1396 UP

Organism: Mus musculus (genes given as human orthologs)
Source: ChEA3 benchmark signatures
Content: genes that go up after a single transcription factor is knocked out, knocked down or overexpressed (GEO study)

Genes (212):
AARS1, ABCF1, ALG3, ANAPC11, ANLN, ARGLU1, ARL14EP, ASNS, ATF4, ATP5PO, ATP6V0E2, ATP6V1A, BCAT1, BRCA2, CARS1, CCNF, CDC16, CDC5L, CEBPA, CHCHD10, CHD4, CKAP2, CLK1, CNOT1, COX7C,
CPT1A, CREB3L1, CSNK1A1, DAXX, DDIT4, DDX5, DHX30, DNMT3A, DYNC1I1, ECT2, EEF1A1, EFNA3, EIF1, EIF2S2, EIF3C, EIF3D, EIF4A2, EIF4EBP1, EPN1, ETF1, FASN, FBXO15, FGF4, FN1, FSCN1,
GAPDH, GARS1, GLG1, GPR50, GRB7, GSK3A, GSTA4, H2AC6, H2AZ1, H3-3B, H3C11, HCK, HCN2, HELB, HGS, HIF1A, HMGB1, HMGN1, HMGN5, HNRNPH1, HSP90AA1, HSP90AB1, HSPA9, HSPD1, HUWE1,
IARS1, IFT88, JARID2, JUND, KDM3A, KDM3B, KIF1C, KLF2, KLF4, KPNA2, LAMTOR3, LARS1, LDHA, LIMK1, LRPPRC, LYPLA1, MARCHF5, MARS1, MCM5, MCRIP1, MED27, MKI67, MRPS14, MRPS31, MT1A,
MT2A, MTHFD2, NAPSA, NASP, NDUFA5, NID2, NIP7, NOMO1, NRBP1, NUCLEOLIN, OC90, PARP1, PAX4, PCDHA12, PLXNA3, PML, PNRC2, POLR2A, POLR2L, PPIA, PPP2R2B, PPP2R5A, PRC1, PRDX1, PSAT1,
PSMD5, PTMA, RACGAP1, RACK1, RNF208, RNF26, RPL10, RPL13, RPL14, RPL19, RPL21, RPL27A, RPL34, RPL37, RPL37A, RPL41, RPL5, RPL6, RPL7A, RPL8, RPLP0, RPLP1, RPS12, RPS15A, RPS19,
RPS2, RPS23, RPS24, RPS26, RPS27A, RPS28, RPS3, RPS4X, RPS5, RPS7, SAMD10, SCT, SDHD, SEC16A, SEMA4F, SF3B2, SGK1, SHKBP1, SLC22A12, SLC25A15, SLC25A5, SLC3A2, SLC7A5, SMARCC1, SMC4,
SPATS2, SPRR2G, SRSF2, ST6GALNAC2, STMN1, SURF4, SVIL, TDP2, TFCP2L1, TGIF1, TIMM13, TMEM131, TMEM41B, TNPO2, TNPO3, TOP1, TOP2A, TPT1, TRIM28, TRO, TUBA1B, TUBA1C, UBB, UBC, UPP1,
UQCRH, USP48, USP9X, VPS35, YBX1, YES1, YIPF4, YWHAB, ZFP42, ZIC3, ZMYND11, ZNF292
